BRD-K77144444
Homo sapiens, Harmonizome dataset LINCS L1000 CMAP Chemical Perturbation Consensus Signatures

Set type: small molecule perturbation
Association: gene-small molecule associations by differential expression of gene following small molecule perturbation
Measurement: gene expression by L1000 assay

Increased expression (25):
- SLC9A8 (solute carrier family 9 member A8)
- MAP4K4 (mitogen-activated protein kinase kinase kinase kinase 4)
- SPTLC1 (serine palmitoyltransferase long chain base subunit 1)
- MVB12B (multivesicular body subunit 12B)
- BANK1 (B cell scaffold protein with ankyrin repeats 1)
- SKI (SKI proto-oncogene)
- ZNF710 (zinc finger protein 710)
- HNRNPUL1 (heterogeneous nuclear ribonucleoprotein U like 1)
- NFATC3 (nuclear factor of activated T cells 3)
- TAL1 (TAL bHLH transcription factor 1, erythroid differentiation factor)
- RAPGEFL1 (Rap guanine nucleotide exchange factor like 1)
- TJP2 (tight junction protein 2)
- CCDC93 (CCC complex scaffolding subunit CCDC93)
- MTARC1 (mitochondrial amidoxime reducing component 1)
- TPT1 (tumor protein, translationally-controlled 1)
- VASH1 (vasohibin 1)
- TSPAN14 (tetraspanin 14)
- SNX24 (sorting nexin 24)
- XIC (X chromosome inactivation center)
- CCNJ (cyclin J)
- CYP27A1 (cytochrome P450 family 27 subfamily A member 1)
- DCAF10 (DDB1 and CUL4 associated factor 10)
- BTBD3 (BTB domain containing 3)
- RRH (retinal pigment epithelium-derived rhodopsin homolog)
- SPOP (speckle type BTB/POZ protein)

Decreased expression (38):
HPRT1, CAMSAP2, XIAP, STAMBPL1, NGRN, PSORS1C1, ASIC2, CDH9, ZNF528, FABP6, ADAMTS20, RPS4Y1, DLGAP2, NGF, KCNH4, HSD17B10, FGG, OR7A10, WRNIP1, EPB41L5, POM121L2, EFNA5, SOX1, IFNW1, GARNL3,
MYDGF, S100G, LAIR2, DBF4B, MYH15, H2AP, MC3R, INSL6, KCNJ9, TSSK1B, SIRT4, IL12RB1, SLC18A3
